Screen: Increased/decreased drug resistance in K-562, GSK983 48.0 nM
Species: Homo sapiens
Database: BioGRID ORCS
Description: Phenotypic readout: cell proliferation|Genes with a negative log2 score show increased sensitivity to the anti-viral drug GSK983 upon KO, genes with a positive log2 score show increased resistance to the anti-viral drug GSK983 upon KO
Cells: K-562 (Chronic Myeloid Leukemia Cell Line)
Setup: Drug Exposure, 14 Days, GSK983 48.0 nM
Phenotype: response to chemicals
Library: CRISPRn (Bassik, 2016) (CRISPRn, knockout, Cas9)
Format: Pool, positive and negative selection
Genes scored: 18506
Analysis: Log2 Fold Change (L2FC)
Hit criterion: Score.2 (p-Value) < 0.05
Study: Deans RM (2016), PMID 27018887

Hits (1467):
COQ10B, PDSS2, THAP11, COQ9, HMGCR, PDSS1, BCLAF1, DDI2, COQ5, RTN4IP1, HSPA14, NADK2, ZBTB2, PEX5, CHORDC1, SEH1L, RCOR1, STAT5B, ENO1, HNRNPK, VPS39, MED26, MPHOSPH8, PDXK, HNRNPU,
TXNRD2, PRPF8, QRFP, MNT, MAPKAP1, H2AC13, USE1, MTA2, VPS45, RPS19, XPO5, PCYT2, HBS1L, SMG6, RICTOR, ARID2, HSPA8, PGAM1, CFAP20, CNBP, CDIPT, SF3B1, CCAR1, SRSF3, PGD,
CSNK1A1, LUC7L3, SNRNP25, CDAN1, MGAT2, CSNK2B, PGP, MARS1, SRSF11, PMVK, MED8, TMEM41B, PEX2, MICOS13, IREB2, MPLKIP, PSMA7, MED7, TIMM10, MVK, DDX3X, DRAP1, MED19, USP32, PAK1IP1,
JMJD6, HDAC3, RAD51D, FOXK1, PSMA4, PRPF6, ZBTB7B, NSFL1C, LRPPRC, CDK6, PCBP2, NANS, CPD, TMEM208, NDUFS1, CTCF, PRDX2, PDCD2, NAT10, COQ3, SRSF1, SCAF1, PPP2R2A, RHEB, EIF4G2,
NBPF11, PELO, SLMAP, YME1L1, POLR3B, CDC73, COQ8B, REXO2, VPS29, EIF6, PDPK1, IPMK, PIM1, MYBBP1A, HUWE1, PTP4A2, PSMA1, RAN, LSM1, DHRSX, MYLIP, TMEM147, PEX12, CLNS1A, CMIP,
PDS5A, PES1, ADAD2-AS1, RPS6, MED15, NOSIP, NELFE, UBE3D, MED31, CDK2, SLC25A6, DGCR2, MTHFS, TRIP4, MMD, DIS3, ARL2, VIRMA, SUPV3L1, RPL10, MTHFD2, CLASRP, STRAP, LSM4, AAGAB,
SRRT, FIP1L1, COA7, PLK4, IGF1R, LSM14A, ZNHIT2, NDUFAF3, PEX19, EEF1A1, NDUFB6, SZRD1, KLF16, DOT1L, PSMA3, PSMB6, RPL7, APOOL, SLC1A5, SCD, UBE2N, UQCC2, RIC1, LSM2, WDR82,
TXNL4A, CTPS1, EIF3A, ATP23, URM1, TBL1XR1, RAB35, RNF146, NEMF, DSCC1, MRPS18A, REV3L, AZIN1, FUBP1, MRPL57, GATA1, HSP90B1, MRPL37, PGLS, GABPA, GALE, IPO11, MRPS5, SAFB, LCN2,
CDRT15P3, EXOC5, RPS27A, DNAJC11, PSMD11, EIF4G1, MED30, NKTR, HMG20B, RPL22, CENPN, SUGP1, H2AC14, ASPSCR1, SMNDC1, MAPK1, PEX10, IWS1, CHMP5, DCAF15, SLC7A14, MAGOH, EEF2, P2RX6, EXOSC4,
STEAP3, TMEM278, RANBP1, POLR2D, RGP1, FABP5, IPPK, DNM2, TRMT2A, C1QBP, ARL1, MED10, ZFP91, DPH6, FIBCD1, MBNL1, CHD8, NIPBL, TMEM223, ZZZ3, GRB2, CCDC167, CHMP6, RCOR3, NOAZFP,
PAPOLA, SAP30BP, CXXC1, CITED2, KTI12, TECR, CDK12, ZNF644, FLII, SPTSSA, COG7, UBA2, MSMO1, PNISR, EIF4A1, TCEA1, TBC1D31, TACR1, MTOR, PPIL1, GART, MRPS11, RIF1, NUP214, PPP2R1A,
METTL14, RPS5, RAB36, EWSR1, MINDY4, SAE1, PPP1R10, RPE, MRPS23, USP14, RANBP3, WNK1, ZNF830, ATP6AP2, MED22, SLC38A2, MED17, FTH1, EMC3, CEP295, IMMT, PPIF, TPT1, GPI, PPOX,
TRAPPC4, XRCC6, SDHAF4, NUDCD3, COA6, HSPA4, TPI1, IVNS1ABP, U2AF1, UBE4B, EIF3G, KDSR, NOA1, YBEY, MRPL22, DNAJC21, ZMAT5, HMGCS1, AFG2B, MED13L, SMU1, CPB1, CDIN1, PRIM1, MYB,
PSMD2, PPP1R8, XRN2, BDKRB1, RPL34, GDI2, RPL27, ARFRP1, PRPF38B, PPP1R13L, RSPH3, CHERP, NDUFAB1, COIL, THAP7, RSPH14, NMD3, TYRO3, CDK13, POLR2A, RPL9, NCAPG, ATF6, CNPY2, MECR,
PRPF3, ABHD11, COASY, PUS1, COMMD3-BMI1, TMEM119, MRPL53, CCDC134, TTL, MEIS2, ITPK1, TEDC2, SUPT4H1, PRMT1, SLC25A25, SMARCB1, VPS51, RABL3, PRC1, PRMT5, NOL10, HAUS3, DAXX, ACLY, PPP1CA,
RAD51, PRRC2C, USP17L21, SERP1, POLR2H, BAG6, PHB1, HNRNPL, TBC1D30, ATP6V0D1, AIF1L, DDX46, NFYB, ZNF74, CCND3, VRK1, SRFBP1, WDR24, EMC2, USP8, PMM2, BRAP, RSPO3, SETD1A, TNFRSF25,
SPATA13, KIFBP, GTPBP10, MIS12, NUS1, UBIAD1, PSMA6, CD19, PKM, MRPL23, SRPRA, BRD7, MNAT1, NANP, TPSG1, MGAT1, CARNMT1, PAM, RALGAPB, SLC38A5, SRP9, NDC80, HAT1, HDAC1, SLC25A39,
QRICH1, SOS1, TSPYL6, RPS9, SHKBP1, EPN1, GABPB1, PRTG, NUFIP1, CLTCL1, TMEM161A, SRP72, RPL30, ACVRL1, RPN1, SNU13, DOLPP1, DMXL1, SRP68, CDK10, PIAS4, TOLLIP, RBBP4, PDXDC1, CCT4,
RNF4, BOD1L1, RBPJ, SEPSECS, ZNG1E, TUBD1, ASF1A, DHX8, ATPAF2, SNRPB, TBX1, DNM1, CDC123, NDP, GALNS, POC1B, TGS1, SIGMAR1, EFTUD2, WDR91, PRPSAP2, PACS1, C12orf43, ZNF169, CAD,
STYX, RPL11, SSBP1, AIFM3, FDFT1, RPF2, COXFA4, REL, SEPHS2, DBR1, HFE, CCDC12, ENKD1, PIGS, PSME3, UTP23, UTP15, ZC3H15, KHDC4, TMEM163, MBTD1, THOC7, FAM9A, NOL8, CBFB,
RAB6A, GTF2A2, TUBA1B, OGA, MX2, CHP1, XKR3, MRPS28, RAPGEFL1, NUDT4, CCDC116, LRP1B, SIN3B, WDR43, PHLDA1, NDUFB3, PRR29, TOMM20, HSPA9, COPA, BAG1, PLAA, LGALS7B, UPF1, WDTC1,
TBC1D8, SETD2, H2AC18, ELOVL6, GFI1B, TRIM33, RAD23B, SLC6A4, SNAI3, MRPL33, B3GNT6, NUP58, MRPL50, DUS2, ALG13, PPIH, RPL23A, DNAJC7, LHFPL7, YPEL2, MARCKS, REEP4, DPH1, XPO7, VEZT,
MARCHF9, SPPL3, RTF2, PEX7, SPG21, RER1, NUDT21, SOX1, PRPF31, ELL, SFSWAP, CFD, BAZ1B, GPNMB, DGCR6L, MED25, EHMT2, CENPC, NBPF15, OPN3, NDUFC2-KCTD14, RAB27A, TMEM190, GNB1, MAT2A,
WDR1, NDUFS3, WDR12, SLFN5, PTAR1, KMT2B, ITGA6, RBM18, GPC6, ZNF646, CHIC2, CALML6, AK8, GEMIN4, KBTBD11, PLAGL2, KIRREL2, SELENOS, MRPL58, NANOS2, RPL29, CSTF2, NRDC, OR2T11, CEP120,
ZNF653, SDHAF3, NOB1, SNRNP200, CCNT2, NDUFAF6, NDUFA1, NOLC1, RRAS, LAMTOR4, CYC1, TMX2, AACS, DBP, SP2, SCAF11, RPS15, METTL5, ZNF227, IMP3, ZCCHC7, RBM10, ABRA, NIP7, USP9X,
RPS26, GLRX5, RAD21, TMEM126A, POLR2M, COX14, MYPOP, PRPF4, NDUFB8, HDAC2, PRPH, CAPN13, SGK1, ADNP, PLIN4, DGCR8, ZNF41, POT1, DRC7, SPAST, VAV2, SHQ1, ZSCAN5B, PSMD1, ADSL,
ALKAL1, IL12RB1, SLC6A3, OR13J1, VARS2, HRCT1, EIF4B, KLHDC7B, STX12, WASHC5, POLR1H, HSF4, POTEM, SLC26A5, CD5, AVPR1A, MRPS34, TMEM160, GET1, EXOC4, TRIM13, PPCS, PAWR, ERICH3, FEZ2,
MYSM1, ZNF609, RBMX, ZDHHC6, RBBP5, ADAMTSL1, CISD3, HSD17B10, SP140, PRAMEF18, MRPL48, CBLC, ESF1, MED9, HIF1AN, NEU3, MIEN1, SH3BP1, FAM78A, STOML3, ZNF254, AP2A1, CDC34, TBC1D29P, ATP7A,
ZNRF4, EIF4ENIF1, NOVA1, CCT2, H2AC20, CPT1C, TIMM44, RAB40C, KCNK17, ACACA, NBAS, AHCY, ACTN1, PLIN2, DGKD, WTAP, NDUFC2, MSLN, MORC3, LCE5A, ACSL5, OR4F4, WDFY2, NLRC5, RBM7,
PPM1F, NKX3-1, PCGF3, SMG8, ELOVL5, VCP, SYTL5, EVX2, MTMR9, H2AC16, NME4, TBK1, LAMP1, SCGB2A2, OMA1, RAMP2, PIANP, CMAS, XPA, NBEA, DDX52, MEN1, ATP2B2, CLXN, HSF1,
NOP14, PSTK, ZMAT4, IARS2, RNF34, KLF3, WDHD1, ZNF417, SERTAD1, S100B, TRPM5, PKHD1, SP1, NHEJ1, MCL1, ZBTB5, BRD4, SHARPIN, BAAT, MCM8, CAVIN1, FHL2, YLPM1, USPL1, ZFC3H1,
KCNA5, TNFRSF6B, SEPHS1, ZNF592, TM2D2, RPL13, OR5F1, VPS16, NHLRC2, NCOA2, FNDC10, RAB6B, SLITRK5, ADGRB3, GNPAT, TMEM121, NFE2L1, LAMA2, PGAP4, CDKN2AIP, ZBTB45, CFAP298, GAREM1, TMEM41A, EXD3,
UBXN1, OXNAD1, USP26, RPL36, LSM6, AKAP8L, TRPV5, OR2A5, MET, OLIG3, SPINT2, PFDN5, ZMIZ1, FRG2, PPP1R14B, RPS28, SLX1B, OR1N1, C5orf22, POSTN, NDC1, OR51V1, MTRF1, PIK3R4, TRARG1,
PBK, BAX, THAP2, SLC23A1, PCMT1, TRIM31, PAQR8, OSTN, TRNP1, VMP1, BBLN, DSC3, MAFF, FBXO17, HACL2, BTN3A3, SOX8, BCCIP, RPL39L, CCT5, NRDE2, GADD45B, KDM5C, ASPHD1, SMC5,
ZNF571, DENND1A, RCVRN, TAP2, SGTA, SYT8, NRM, PABPC1, TANC1, ZNF182, BRD8, SNUPN, ZNF296, EPAS1, CHTF18, ZNF671, OR51A2, TXN2, MANEA, MTMR12, NOP10, SCYL2, XRN1, DCUN1D5, SSNA1,
OR10H3, RBAK, PTPRK, TAGLN3, CTNNBIP1, BRCC3, CSDC2, DNER, STX6, TMEM117, NCOR2, RBM25, VIPR2, SLC5A4, RASSF8, DEFB132, MORN1, C2CD3, HDGFL2, DRG1, ELOA3DP, MED24, TAL1, DOHH, ARL5A,
SPPL2A, TSPAN33, TH, SHC2, UNC5A, LRP1, ZNF648, H3C10, UTS2, AGL, SPRYD7, TRIM63, HIVEP1, MTG1, KRT14, SMG7, PPP1R36, GABRA3, PHC1, BIRC5, MYL5, SMIM43, CRIM1, GRN, ITPR2,
OPN1MW, CINP, TBX10, CHRM5, DNAJC14, ZYG11B, LSM11, GDF3, VPS72, MAD2L1BP, TMT1B, CYP2S1, THRA, RNF40, DNAJC5G, DSTN, EXOSC3, WASF3, CARD11, FUT1, CPLANE2, COX16, HEMK2, RABGGTB, SLC35A1,
FAM241A, ZKSCAN3, DDR1, SMAD1, SYCP2L, ARL2BP, TIMP1, ZBTB40, EXOSC7, SKIC3, OR5M3, LY6G5C, KCNF1, DEDD2, FOXD2, NKAPL, NHLRC4, NDUFC1, OR5T1, IGFBPL1, COL2A1, CNGA2, S1PR4, GDE1, TMEM74,
WDR5, CDC37, CRISP1, NR2F1, PLPPR1, ERCC1, YJU2, SHF, OGFOD2, NOG, LINC02897, OR4D9, ZNF142, STRN4, PGC, ARFGAP3, DPF2, BLTP3A, TDG, VCPIP1, FBLN1, UBC, TRIB3, SLC17A7, RPN2,
NR1H2, TLE4, LRCH2, RPA1, TMEM50B, RBM42, RNMT, QRICH2, GET4, SMARCA4, TCAIM, POLR3G, ZNF593, BORCS6, SLC1A3, GPR153, METAP2, NR2F2, P2RY8, EBF3, AHCYL1, WDR90, PSPN, BRF1, PFKFB1,
LRRC24, IL12A, SLC35G6, OR1E2, PSPC1, MZF1, CIBAR1, CDK3, C4orf17, GAPT, ANKS1B, RSBN1, TEX101, VEZF1, PEBP1, SLC22A7, ARHGEF15, ACOT6, RGS13, MRAP2, SYT3, PTPA, TRAM1, AP3S1, PAK1,
ZNF623, SYNJ1, DNAJC18, PAN3, RNF224, ZFP14, ADAMTS10, CCDC102B, FAF1, MCM4, CCSER2, OR5M9, CYP17A1, RADIL, HNRNPUL1, UTS2R, SERPINE1, ALKBH4, ESYT2, APOBEC3C, MAGEA1, ULBP1, ZNF865, ADAM18, NAPG,
PHF12, KLRG2, PLS1, TDRD12, SNX11, ZC3H8, NRN1, TMEM179, TTYH2, MYO9B, CHAD, RIMKLA, OR5B21, TMEM145, RAET1L, PLA2G12B, KCNQ3, PDE4DIP, UNC50, RGS3, CYP4F22, C6orf118, GCM2, F13B, KRTAP19-6,
CYP26A1, IGF2BP1, HIBADH, DEGS2, DESI2, THAP4, CIDEA, CHRNE, ANKRD17, HEPACAM2, LTA, SENP8, LRRIQ4, RASGRF1, DUSP15, CTSF, CDH1, SLC9C1, CDH26, CDX2, PIP4P1, DOCK7, EPHA3, TRADD, STX3,
USP31, PCTP, PHF6, SLC13A5, SNX30, IL6R, IZUMO1, KRTAP8-1, BCO1, HSPB1, AP3S2, ERN1, CCZ1B, CST3, ARHGEF11, IL1RAP, CEP72, SLC35D2, CTAG2, ZBTB49, CEP170, SLC1A4, SUPT7L, PCNX1, SPINK8,
ATP2B4, TBC1D23, FBXO41, SPATA31E1, SERPINB2, IFI6, NEURL4, TMEM273, OIT3, CGGBP1, UMOD, HDHD5, ISLR, RNASEH1, DUSP29, HAX1, HERC4, FAM47B, OR5H2, MPRIP, SLC71A2, S100Z, CXCL2, TEX44, TAX1BP1,
CXCL5, IKZF2, UQCC5, CD5L, IGHMBP2, UBA6, ANKRD37, CIMAP2, PLEKHG4B, KMT2A, LAX1, UQCRC1, CYP2R1, ZNF292, TM9SF1, DLAT, PER3, KRCC1, PLBD2, RPGRIP1, REEP5, FCRLB, PODNL1, CXCR6, IQSEC1,
ABCC4, FLNB, GPR65, SUN2, AP1B1, KIDINS220, ARL13B, KIR3DL1, MGAT4B, HBEGF, LYPD4, BEND3, CDHR4, LRFN5, GLRX, ADAM10, PLEKHD1, GNGT2, ABHD17B, ZBTB18, CDKN1B, ARID1B, PDZD11, C10orf95, OR2F2,
PRTFDC1, MSX2, ATF7, ACSM2A, TMEM213, TMEM169, MFHAS1, HECW2, ERBB3, ARPC1A, SPANXB1, ACSL1, KRT9, CRY2, WDR6, SEMG1, KAT2B, SCP2D1, NPFFR1, FBRSL1, SPAG4, PRSS42P, GATB, CD1B, BORCS5,
XAGE1A, ASXL1, INS, GPAT2, ADGRA1, RGMB, TK1, CPZ, PKN1, DCK, LRRC57, TRAPPC12, NKX6-2, WDR73, NICN1, TPRKB, RAB28, RBM12B, ZMYM2, CHST2, CFHR4, TCF7L2, EID1, DEAF1, IGFL3,
SFT2D2, PTPRE, RGR, KCNS1, INCA1, CPNE6, ANKRD28, FAM209B, UFSP1, LIMK1, DENND2D, TRIM11, KCNIP3, CDH22, COP1, CNOT10, KPNA3, SEC23IP, POLE3, FRAT1, PITPNB, CARD14, ITSN2, PLXND1, SLC6A5,
CCNF, EIF1B, RASSF7, SIPA1L3, HABP2, SPAG17, EIF2A, FLAD1, WASHC2C, HHIP, SLC32A1, NUP50, KCTD5, AGMO, ARL6IP5, PDGFD, DDRGK1, ATXN3, ZNF669, CDC20, SCAF4, KRT80, NF1, TAFA4, KDM2B,
XPNPEP3, RAB7A, KMT2D, CCL16, SREBF2, DEFB118, LDLR, GGH, CTH, CHST15, TRIAP1, FCGR3B, INPP5A, ITPRIPL2, TRMT11, LSM14B, GUCA2A, SPATA2, PCM1, ACTR6, BPIFA3, ILRUN, VEGFD, PABIR1, C10orf71,
SLC22A3, TIMM8B, ZNF460, AURKA, C6orf136, ZCWPW1, GIGYF1, FNBP4, INSR, P4HB, HIF1A, CIAPIN1, CCL27, CDK8, VSTM5, EVA1C, EFNB1, BEAN1, SNX12, FIZ1, GTF2E1, ATAD1, HIPK4, CRISP3, CRYBB1,
NPIPA2, EIF4E3, UCHL5, IQGAP1, PRSS12, KIF4A, RBM15, KIF2C, MIA3, KIF22, SUCLG2, ARIH2OS, CASTOR2, UMPS, CDK5RAP2, KIF20A, RHBDD3, LDB3, ZNF148, SEC63, BRWD3, MTREX, BTG2, CCNB1, ANAPC2,
TSC1, CENPO, CHRAC1, CDC42SE2, PRND, STAT5A, AFF4, LYRM2, SLC43A3, YY1, AHSA1, LRP4, UTP11, NCAPH2, ARRDC3, TOMM22, PSMF1, STIP1, UBE2L6, ZRANB2, AMDHD2, RHNO1, PHF20L1, UFM1, PRORP,
USP7, PLEKHH3, SDHD, MARK2, ZFR, SMC1A, BAP1, CDK1, MGA, BCL2L1, UBA3, FBLIM1, INO80E, PPP1CB, DGUOK, GTF3C1, SESN2, SMS, TBC1D7, DCUN1D1, OTUD5, FIBP, ING3, FDPS, PTPN1,
SPRED2, ITFG2, UBA5, INO80, PTPN2, CDK5, PTEN, UCK2, CNOT1, UFL1, CTR9, CBL, SPI1, TSC2, ATXN7L3, DEPDC5, NPRL2
